Silenced gene: AKAP5
Species: Homo sapiens
Database: CM4AI KOLF21J CRISPRi Gene Perturbation Atlas, Harmonizome

Up-regulated genes (263):
DNAH2, UMOD, SPACA5, CD8B, FCMR, ALPK2, TMEM215, CHRFAM7A, CACNA2D4, PPP2R3A, MYH7B, UPK1A, TGM6, APPL2, DUSP8, RBPJ, GRAP2, PRMT7, PEAK3, CLEC4G, PLAC8L1, LRRC3C, ETV1, MTA2, ADGB,
NOX1, FGF21, VAMP4, PKP3, TMEM89, CLEC12A, GDPD3, TDRD10, SLC26A4, PRDX2, IL31RA, TNNI3K, GAD2, CPSF2, C1QTNF8, GLCE, NR1H4, MANSC4, RXFP3, TMEM235, TMEM106A, CLRN2, MAP7, DMAP1, MYO16,
GPR179, SFTA2, SIL1, UPK3A, ANXA2R, RPL3, PAX3, SLC38A7, VPS37C, ACTL10, CD52, GDNF, ZACN, ZNF468, YIPF3, RBM46, IRF8, PTPRH, MS4A3, TMEM217, FAM228A, RPRM, YBX3, SLC30A2, TP63,
EDDM3A, OR8A1, H2AC19, BSPRY, AP5B1, DICER1, STX11, GOLGA6C, VNN2, PLEKHA5, TM9SF3, PLCH2, RASSF4, GRHPR, LYL1, ZC3H6, MPC2, IL10RA, PFN4, MYOM2, MOCOS, TMEM278, NOD2, SLC25A31, TRIM59,
KLHL34, CATSPERH, EXOC1L, PLAC8, MST1, TP53TG5, SLC7A5, SLC15A5, GTF2H2C, MAT1A, C19orf67, RBBP8NL, ITGBL1, RGS4, CLRN1, ISL2, NBPF20, PDGFA, SULT2A1, SHE, LCNL1, SLC26A7, ABCB11, CAPN13, RAET1G,
LRRC2, RASL10A, TBC1D10C, PCDHGB6, GNL2, SHISA3, SERPINB11, C11orf87, L3HYPDH, AIRE, TMEM190, RFX5, NDRG1, ABCC12, MS4A4A, DPM2, APOH, CYP4F8, SRGN, CABP7, KCNF1, HAX1, VWA3B, DDIT4, THBS4,
PNPLA6, GNAZ, MAEL, TPSG1, ECHS1, ADGRF5, SPOCK2, QPCTL, TRIM60, MAGEA12, NHLH1, PPIF, ATCAY, GPBAR1, MRPS28, TMEM100, PRND, SQOR, ERFE, FARS2, FRK, ZNF200, FAM43A, SLC5A4, SOX18,
LOC124900192, GPR149, WFDC9, RNF187, NLRP1, CFAP54, ALDH3A1, FBP2, SPDYE16, GPRASP3, FBXO15, XPNPEP2, TSGA13, SCNN1B, B4GALNT4, PHYHIPL, CNOT1, NUTM2D, USP40, IL22RA1, WDFY4, PRLR, HSPA1L, MMP23B, SHBG,
PAQR6, ACSM5, LRRC10B, SGMS1, NDP, RD3, SERPINB5, TMT1B, CD151, ZBTB11, RGS8, TTC36, ATP1A4, TCHH, H3-5, VCX3B, TMEM187, PSMB3, ADGRF3, TAF9B, CRISPLD2, ADAMTSL5, TMEM50B, ZNF703, TRAPPC14,
ST3GAL3, FAM178B, PCBP3, LIPN, GDF9, SYT15, RRS1, NKX2-4, TAS2R3, CIITA, TMEM275, GSTA5, SPNS2, GOLGA6L4, DEFB4A, CCNA1, HSPB9, CD80, PDXP, OXER1, ZPLD1, ERVFRD-1, ALG14, PLEKHG4, HARS1,
TOX, PCP2, GPR37L1, EBF2, OR52E4, SPINK6, PABPC1L2B, SGCA, PRCP, PRTN3, SLC5A9, MPP4, CLDN5
